Organism: Homo sapiens
Source: Enrichr library LINCS L1000 Chem Pert
Set type: genes differentially expressed after treatment with a drug or compound
Resource: https://clue.io/

Up-regulated or higher (80):
- AASS (aminoadipate-semialdehyde synthase)
- ABCA5 (ATP binding cassette subfamily A member 5)
- ABCA6 (ATP binding cassette subfamily A member 6)
- ABHD6 (abhydrolase domain containing 6, acylglycerol lipase)
- ADCY9 (adenylate cyclase 9)
- AICDA (activation induced cytidine deaminase)
- AKAP13 (A-kinase anchoring protein 13)
- ALG12 (ALG12 alpha-1,6-mannosyltransferase)
- ALOX5AP (arachidonate 5-lipoxygenase activating protein)
- ARG2 (arginase 2)
- ARID4B (AT-rich interaction domain 4B)
- ASCL1 (achaete-scute family bHLH transcription factor 1)
- ASIC2 (acid sensing ion channel subunit 2)
- ATP5MJ (ATP synthase membrane subunit j)
- ATXN10 (ataxin 10)
- CASKIN2 (CASK interacting protein 2)
- CAV1 (caveolin 1)
- CCKBR (cholecystokinin B receptor)
- CEP104 (centrosomal protein 104)
- CEP68 (centrosomal protein 68)
- CLU (clusterin)
- COPS7B (COP9 signalosome subunit 7B)
- COPS8 (COP9 signalosome subunit 8)
- CSK (C-terminal Src kinase)
- CTSL (cathepsin L)
- CUL9 (cullin 9)
- DAPK1 (death associated protein kinase 1)
- DSP (desmoplakin)
- DYNLT1 (dynein light chain Tctex-type 1)
- DYRK1B (dual specificity tyrosine phosphorylation regulated kinase 1B)
- ECE2 (endothelin converting enzyme 2)
- ELK4 (ETS transcription factor ELK4)
- ENSA (endosulfine alpha)
- EYA2 (EYA transcriptional coactivator and phosphatase 2)
- FEZ2 (fasciculation and elongation protein zeta 2)
- GMDS (GDP-mannose 4,6-dehydratase)
- GRK6 (G protein-coupled receptor kinase 6)
- HFE (homeostatic iron regulator)
- HNRNPH2 (heterogeneous nuclear ribonucleoprotein H2)
- HOXB8 (homeobox B8)
- HSPA1L (heat shock protein family A (Hsp70) member 1 like)
- IFNGR1 (interferon gamma receptor 1)
- IGF1R (insulin like growth factor 1 receptor)
- IGFBP6 (insulin like growth factor binding protein 6)
- INTS9 (integrator complex subunit 9)
- ITGA5 (integrin subunit alpha 5)
- KAT8 (lysine acetyltransferase 8)
- KCNMA1 (potassium calcium-activated channel subfamily M alpha 1)
- KCNN4 (potassium calcium-activated channel subfamily N member 4)
- LGR5 (leucine rich repeat containing G protein-coupled receptor 5)
- LILRA6 (leukocyte immunoglobulin like receptor A6)
- LLPH (LLP homolog, long-term synaptic facilitation factor)
- MGRN1 (mahogunin ring finger 1)
- MIA2 (MIA SH3 domain ER export factor 2)
- MPP3 (MAGUK p55 scaffold protein 3)
- MPZL1 (myelin protein zero like 1)
- MRPL15 (mitochondrial ribosomal protein L15)
- MSX1 (msh homeobox 1)
- MTHFD2 (methylenetetrahydrofolate dehydrogenase (NADP+ dependent) 2, methenyltetrahydrofolate cyclohydrolase)
- NOS3 (nitric oxide synthase 3)
- NOX4 (NADPH oxidase 4)
- NRXN2 (neurexin 2)
- NUMA1 (nuclear mitotic apparatus protein 1)
- PAGR1 (PAXIP1 associated glutamate rich protein 1)
- PEA15 (proliferation and apoptosis adaptor protein 15)
- PHKA1 (phosphorylase kinase regulatory subunit alpha 1)
- PKLR (pyruvate kinase L/R)
- PTPN14 (protein tyrosine phosphatase non-receptor type 14)
- RAB3GAP2 (RAB3 GTPase activating non-catalytic protein subunit 2)
- SLC35A1 (solute carrier family 35 member A1)
- STK39 (serine/threonine kinase 39)
- TALDO1 (transaldolase 1)
- TANC2 (tetratricopeptide repeat, ankyrin repeat and coiled-coil containing 2)
- TBC1D1 (TBC1 domain family member 1)
- TCP11L1 (t-complex 11 like 1)
- TPI1 (triosephosphate isomerase 1)
- UBR7 (ubiquitin protein ligase E3 component n-recognin 7)
- UMPS (uridine monophosphate synthetase)
- USP15 (ubiquitin specific peptidase 15)
- ZNF33B (zinc finger protein 33B)

Down-regulated or lower (61):
- CALD1 (caldesmon 1)
- HS3ST1 (heparan sulfate-glucosamine 3-sulfotransferase 1)
- KDSR (3-ketodihydrosphingosine reductase)
- DCTN5 (dynactin subunit 5)
- ZNF91 (zinc finger protein 91)
- IL22RA1 (interleukin 22 receptor subunit alpha 1)
- CCDC25 (coiled-coil domain containing 25)
- BRCA2 (BRCA2 DNA repair associated)
- HADHB (hydroxyacyl-CoA dehydrogenase trifunctional multienzyme complex subunit beta)
- CHI3L1 (chitinase 3 like 1)
- DYNC2LI1 (dynein cytoplasmic 2 light intermediate chain 1)
- GULP1 (GULP PTB domain containing engulfment adaptor 1)
- AGK (acylglycerol kinase)
- AMPD2 (adenosine monophosphate deaminase 2)
- RHOV (ras homolog family member V)
- ZNF821 (zinc finger protein 821)
- ZNF83 (zinc finger protein 83)
- NOL3 (nucleolar protein 3)
- PRKAR1B (protein kinase cAMP-dependent type I regulatory subunit beta)
- CNOT8 (CCR4-NOT transcription complex subunit 8)
- TSPAN6 (tetraspanin 6)
- DLC1 (DLC1 Rho GTPase activating protein)
- APOC4 (apolipoprotein C4)
- GNL3L (G protein nucleolar 3 like)
- PRKAR1A (protein kinase cAMP-dependent type I regulatory subunit alpha)
- BECN1 (beclin 1)
- ADCK2 (aarF domain containing kinase 2)
- HSPA13 (heat shock protein family A (Hsp70) member 13)
- MAMLD1 (mastermind like domain containing 1)
- CRCT1 (cysteine rich C-terminal 1)
- XBP1 (X-box binding protein 1)
- IFI44L (interferon induced protein 44 like)
- DNAL4 (dynein axonemal light chain 4)
- NET1 (neuroepithelial cell transforming 1)
- PSME4 (proteasome activator subunit 4)
- APOBEC3G (apolipoprotein B mRNA editing enzyme catalytic subunit 3G)
- CPS1-IT1 (CPS1 intronic transcript 1)
- LPGAT1 (lysophosphatidylglycerol acyltransferase 1)
- BCR (BCR activator of RhoGEF and GTPase)
- FAM120A (family with sequence similarity 120 member A)
- ZNF862 (zinc finger protein 862)
- PEA15 (proliferation and apoptosis adaptor protein 15)
- ASGR2 (asialoglycoprotein receptor 2)
- AKR1C3 (aldo-keto reductase family 1 member C3)
- AMZ2 (archaelysin family metallopeptidase 2)
- DDX60 (DExD/H-box helicase 60)
- AMPD1 (adenosine monophosphate deaminase 1)
- CCDC91 (coiled-coil domain containing 91)
- ELOVL1 (ELOVL fatty acid elongase 1)
- CDKN2A (cyclin dependent kinase inhibitor 2A)
- CEP83 (centrosomal protein 83)
- CALM1 (calmodulin 1)
- ACYP2 (acylphosphatase 2)
- BCLAF1 (BCL2 associated transcription factor 1)
- EEF1G (eukaryotic translation elongation factor 1 gamma)
- RITA1 (RBPJ interacting and tubulin associated 1)
- CNOT3 (CCR4-NOT transcription complex subunit 3)
- SESN1 (sestrin 1)
- ATP2B3 (ATPase plasma membrane Ca2+ transporting 3)
- HIC2 (HIC ZBTB transcriptional repressor 2)
- CDC40 (cell division cycle 40)

Gene list: CPC006 U937 6H-erk inhibitor 11e-0.5
